Organism: Homo sapiens
Source: Harmonizome dataset LINCS L1000 CMAP Chemical Perturbation Consensus Signatures
Set type: small molecule perturbation
Association: gene-small molecule associations by differential expression of gene following small molecule perturbation
Measurement: gene expression by L1000 assay

Increased expression (64):
PRPF40A, MAP4K4, TEX10, SLC35B1, TFF1, KIAA1549L, NELFA, PCDHA3, ADARB2, PNMA2, MTNR1A, PIWIL1, CX3CR1, ATXN2L, PSMD12, YRDC, ZNF749, ABCA4, FUT8, ADORA1, TNNI2, MSH4, OMG, GDF9, NKX2-2,
PLCB1, FOXN3-AS2, DCSTAMP, B3GAT1, RXFP3, DSCAM, DNAJC22, HRH3, BZW1, ABCA11P, CFAP46, H3-3B, SLC14A2, PCDHA6, HTR1D, ZNF442, TFF3, MYOZ1, STAT1, TOPBP1, CKAP4, RFC1, KRT18, GRIA3, DONSON,
PPIA, PCDHB1, GNL2, IFNA5, OR12D2, MYH2, ADD3, UTP18, ETNPPL, ADCYAP1R1, SCG5, MOBP, POU2F3, TRPC5

Decreased expression (62):
VPS28, PLCB3, PLA2G4A, QTMAN, PXMP2, DNAJB6, RAB11FIP2, HIGD2A, ENOSF1, VRTN, SQSTM1, CSNK2B, CA4, STAT5B, TBX4, RNASE1, PCBP1, GNAI1, CDIP1, PSTPIP2, AKR1C2, OXA1L, DUSP3, HNF4A, NMT2,
TRAPPC14, TFDP2, NPR3, ALPL, TCTA, SDK2, CDHR5, SPATA7, RUVBL1, GULP1, MYO15B, ACYP1, NDP, CD302, OGFOD2, SNHG32, CYP26B1, WASF3, H2AC6, IMPA2, PID1, VDAC1, VPS33A, EXTL1, CYB5R1,
ECHDC3, GLCE, AKR1C1, CAT, PSG9, ABCF1, HHIPL2, NHLRC2, SLC22A4, TNIP1, ERCC8, MAN2C1

Set: BRD-K77058876
